Organism: Homo sapiens
Source: Enrichr library L1000 Kinase and GPCR Perturbations
Set type: genes differentially expressed after knockdown, knockout, mutation or overexpression of the named gene
Resource: https://clue.io/

Up-regulated or higher (300):
ELMO2, GNAO1, KCNK15, BAD, FKRP, CCDC70, ACTL7A, PSKH1, VENTXP1, ANKRD26, SAG, BAZ2B, PPP1R10, SYN3, SRC, SLC25A10, AGGF1, LOC284244, AGK, ENOSF1, AKR1C2, SUGP1, SCRN3, TLE6, PCSK7,
GOLGA1, ZNF318, LOC100129648, CEP164, PRPH2, CROCCP3, ADCK2, PACS2, LOC646934, CDK5, BTRC, MC2R, KCNB2, SUOX, B3GALT4, PDE3A, TBC1D12, ZNF550, KIAA0930, HES2, LINC02249, FAABTP, PXN, TUBGCP4, RBM26,
RABEP2, CAPN10, MAN2A2, GPR20, CDK13, TRAPPC6A, PAOX, TOR3A, RGS12, FBXO22, SZT2, TOP3B, DCC, MAU2, DEAF1, HCRTR1, MYO7B, OR7C1, CCDC85B, SRSF11, UNC5C, YTHDC2, CXXC4, CALY, SOCS7,
SDHAP1, GAPDH, S1PR2, CLBA1, S1PR5, KLHL26, LDHAL6B, FRS3, SLC4A5, DDX4, UCP3, DOP1B, CRHR1, CFAP74, KIAA0509, TK2, DDB2, ANKMY1, DCHS2, NEK1, FOXD2, FLJ20712, ZCCHC8, CUL7, RASAL2,
NTN3, CLEC16A, H2BC11, ZNF446, CNOT4, TNPO2, INPP1, TRPV5, CEP290, SDHD, SIK2, CPT2, UBQLN3, ZFR2, CDKL2, SCN2B, IFNA6, TCL6, TBC1D22B, DCLK2, RPS28, PCNX2, C3orf18, MECP2, TMEM8B,
PPP2R5B, TRPC7, GLP2R, DPF3, VENTX, SRGAP3, CHST12, IZUMO4, GPR137, PIDD1, SLC22A13, GJC2, TREH, R3HDM1, ETFDH, HEXA, CBLN1, TAS2R14, TIMELESS, SUGP2, LOC100287483, NFRKB, ZNF362, COQ6, RFX1,
CAMK1D, KRT84, OAZ1, GTF3C1, TUSC2, SLC2A11, MARK2, YY2, SYNE1, TAF1, CCDC82, SAP130, RORB, BAK1, ABHD18, PCDHGA3, TLN2, PAX7, NUDT7, ZER1, TMEM160, CYLC2, GRM8, OGFOD2, CEACAM21,
MVB12B, ST3GAL5, ZNF224, ZNF839, IKZF1, CSNK1G2, CIITA, MEGF8, ZNF576, TADA3, LPAL2, ASMTL-AS1, GBX1, PAX4, ABCC10, PCDHA2, CUL9, DRD4, VPS53, FAM3A, PAAF1, DTNB, FAM106A, RXRB, RFX7,
TM2D1, AKT2, MOGAT2, IGH, IGHV5-78, KDM5A, TSNAXIP1, PRPF31, TLL2, NAA40, TNKS, BTN2A3P, DLGAP2, FSTL4, HAND2, TAS2R13, GPR135, ESRRA, CYLC1, PLCH2, EPS15L1, SMPD1, TRPM3, PI4K2A, ABCB9,
TRIP11, DDX47, PRPS1L1, NFS1, OGFOD3, FAM163A, CACNA1G, PIK3R2, MXD4, TAF7L, LINC01963, POLR1HASP, KRT38, ACKR5, CIB2, GRK4, ERCC3, TSSK2, IGHG1, XYLB, SMG9, WDTC1, C2orf42, MC3R, GPR75,
SNTG2, SEMA4F, CFAP46, CEP250, MAP3K13, MZF1, EXOC7, TGFA, MAPRE3, PARP3, MAST2, RBMXL2, THRA, STRADA, SEMA3F, CLASP1, IL21, PCDHGC3, FGD2, CLPP, GPR162, CDH20, ZNF154, LRRC40, HAP1,
DHX57, GLB1L, ISG20L2, HIVEP3, SCNN1D, DMWD, MDM2, ZBTB7A, KCNAB3, TECPR2, CDK5R1, BICD1, ZNF335, CCDC106, ZZEF1, PRDM5, PRY, MMP26, LUC7L2, MSH3, JPH2, RNF8, CCDC28B, ASIC2, NPAS2

Down-regulated or lower (300):
AAGAB, AARS1, ABO, ABRAXAS2, ACADSB, ADAM20, ADM2, ADPRM, AFF3, AGFG1, AIMP2, ALDH7A1, ALG13, ANKRD27, ANXA2P3, AP4S1, APOOL, AQP2, ARHGEF12, ARHGEF15, ART1, ASMT, ASTE1, ATP6V0E1, AUNIP,
AURKA, BCAN, BCAP29, BCL2, BCL2L10, BEST1, BICDL1, BTBD7, BTNL2, C13ORF41, C1orf159, C5AR2, CASR, CBX8, CCDC57, CCL1, CCT5, CDC23, CDKL5, CEMP1, CENPN, CENPO, CGGBP1, CHRNB2, CHRNE,
CLDN11, CNOT9, CNTN5, COA7, COL19A1, COL4A1, COX10, CPLX2, CRHR2, CRYGB, CSTF2, CT55, CTDP1, CTDSP2, CYP20A1, CYP2A7P1, CYTH3, DDI2, DDX18, DDX3X, DGKE, DIO3, DKFZP434C153, DLGAP1, DNAJA3,
DNAJC3, DTYMK, DUSP12, DUX4L8, EBNA1BP2, EHMT1, EIF4E2, EIF4G2, EIF5A2, ELK4, EMSY, ENOX2, ERAL1, ERC2, EXOSC2, EYA3, FAF2, FAM110D, FAM120A, FAM120C, FAM86C1P, FBXL18, FCN2, FGF23, FHL5,
FKBP4, FLJ11292, FOXN2, FOXP3, FRMD1, FXN, GAR1, GAS2L1, GEMIN2, GJA8, GLRX3, GNL3L, GPR31, GPR39, GPR45, H1-1, H4C13, H4C5, HABP4, HJURP, HNRNPK, HNRNPU, HSPB1, HUS1, IKZF2,
INE1, INSL3, IPPK, JPT2, KANK1, KANK3, KCNIP2, KLHL36, KXD1, LENEP, LHX5, LMTK2, LOC100287590, LRRC75B, LRRN2, MAK16, MAPK11, MAPK4, MAPK8IP3, MAPKAPK5-AS1, METTL1, MFAP3, MIIP, MLL4, MLLT10,
MNMIP1, MOB1A, MPHOSPH10, MPL, MRPL20, MRPL4, MRPL52, MRPS14, MRPS18C, MSTN, MTHFR, MTNR1B, MYBBP1A, MYBPC3, MYC, NCS1, NECTIN1, NENF, NF2, NFKB2, NHEJ1, NMRK2, NOCT, NOP14-AS1, NPPB,
NR2C2, NUP88, NUS1P3, ONECUT1, OR1F2P, OSGIN2, OSM, PAK4, PASK, PCBD1, PCSK6, PDCD2, PDHX, PES1, PFN1, PI15, PKNOX1, PLD2, PNPLA2, POLR3G, POU6F1, PPP4R4, PPP6R3, PRDM13, PRDX6,
PRICKLE3, PRKAB2, PRODH2, PSMA1, PSMB2, PSMD1, PSMD5, PSPN, PTBP1, PTMA, PTPN12, PTPN21, PUF60, PUM2, RAB14, RAD51B, RAMP2, RBM22, RCAN3, RHO, RIF1, RIN3, RNF2, ROBO4, ROS1,
RPL24, RPL30, RPL7, RPLP2, RPS27, RPS3A, RPS6KA6, RPSA, RRP8, SCLY, SDHB, SELP, SENP5, SEPTIN2, SFRP5, SIM2, SLC11A1, SLC12A4, SLC19A1, SLC19A4P, SLC25A16, SLC25A30, SLC33A1, SLC5A4, SLC5A5,
SMAD4, SMAD9, SNX6, SQSTM1, SSTR5, SSX7, STK25, STX2, STX7, SYDE1, TAF13, TAL1, TBL1Y, TBXA2R, TCOF1, TEX13A, THG1L, TIAL1, TIE1, TMEM177, TNFRSF9, TNNI3, TONSL, TRAV8-3, TRMO,
TSFM, TSLIG2, TSN, TSPO2, TTC27, TTI2, TUBB6, UBIAD1, USP22, USP46, VAV2, VCPIP1, VPS4A, WAS, WDR4, WDR55, WNT8B, XIAP, ZNF24, ZNF37BP, ZNF442, ZNF460, ZNF557, ZNF614, ZNF639

Gene set: STK25 knockdown 96h HA1E
